Organism: Homo sapiens
Source: Enrichr library LINCS L1000 Chem Pert Consensus Sigs
Set type: genes differentially expressed after treatment with a drug or compound
Resource: https://maayanlab.cloud/sigcom-lincs/#/Download

Up-regulated or higher (249):
SUPV3L1, PTGER4, NR2F1, TYRP1, CASP10, PUDP, KAZN, KRR1, CHIC2, SKP2, FZD6, TSPAN6, GALNT1, P2RX5, CDKN2C, PIK3R1, TMEM70, KIF20A, ADH1B, RAD54B, DIO1, ADGRG6, SEC24A, THBS2, VDAC3,
SMC1A, DCPH1, C1D, TCF21, CNIH1, SFRP1, CTSC, CXCL6, TEX30, DBF4, CCNC, E2F8, CDK1, ANGPT1, UGCG, CDC7, TXNDC15, DIPK1A, S100A8, DAAM1, KCNJ16, HAUS3, FBXO5, DPYSL2, ASCL1,
GTPBP8, ATF1, MT1E, HSPA14, HMGN3, DDHD2, SLC46A3, PEG10, WASL, EFR3A, ADD3, BARD1, LXN, COLEC11, GSTA1, CDKN3, LSM5, CD36, CEP170, CLINT1, LZTFL1, INAVA, TOR1AIP1, SCGB2A1, GOLGA8H,
RRM2, KRT19, RAB29, BUB3, FN1, TTK, PRKD3, HOPX, DCK, KIF18B, SHCBP1, ZBTB1, TFPI, TUBGCP3, MSLN, DNA2, CXCL13, ENC1, ERLIN2, LAMA3, CBFB, FBLN5, NSL1, LYPLA1, KIF14,
PDGFRA, TMX1, NCALD, S100A4, PLEKHF2, HS2ST1, PRDX4, HMMR, RHOBTB3, CXCL12, MAGEA6, SAMSN1, PPFIBP1, AHR, CD200, HPRT1, HNMT, PTX3, SCRG1, GNAI1, NAA40, GAS1, PPIP5K2, MGAT2, RNF138,
ARMCX1, SUB1, TMEM14A, MBP, CDKN1B, VCAM1, DKK1, PDIA3, ARHGEF3, OAT, GOLT1B, SCN3A, GALNT6, KCTD12, MGP, PNMA1, ARHGDIB, TRIM37, POLG2, MYB, IFT25, MAD2L1, VPS13A, PRSS12, SGCE,
PLAAT4, CPVL, HSD17B11, CCDC47, CCNE2, EAPP, TSNAX, RASA1, IFIT5, SIKE1, MT1X, DCN, F2RL1, TIMM9, TMT1A, PAPSS2, PROM1, GLDC, MAGEA3, MELK, FAM3C, CYP4B1, PLAC8, COMMD8, CP,
MXRA7, C7, CCNB1, COX7B, PBK, SCAF4, MEF2C, RGS4, CHI3L1, IKBKE, TSPAN12, NR2F2, COMMD3, CD58, KIF23, SERPINE2, PFN2, CDH11, SMS, IDH1, PHTF2, CRABP1, UGDH, MINPP1, UCP2,
AKR7A2, RRAGD, LPAR6, PLSCR4, CFAP20, CD52, SEC23A, PRKAR1A, CFH, CDH2, LRRC40, LAMC1, SNAI2, RARRES1, PTK2B, BCHE, GATA6, AASDHPPT, PCOLCE2, ITGAE, RAD51AP1, VRK1, NDFIP1, MIS18BP1, ZBTB20,
POLE2, LYZ, CCNB2, SRGN, SPINK2, BPIFA1, WT1, DNASE1L3, TRIB2, DPY19L4, MPHOSPH9, PTTG1, ITGA1, LIPG, ACAT2, DPYD, CDC42EP3, TMPO, BMI1, BUB1, DLGAP5, NOTCH2, SMURF2, ANP32E

Down-regulated or lower (248):
GDE1, TESK1, DGKD, STXBP2, RPS4Y1, CDC34, WIPI2, IL7R, TUBB3, NAMPT, PLAGL2, MYL2, SPP1, SERPINA3, IER2, IL1RN, WIPI1, GPX4, PINK1, ACKR3, RGCC, WDR1, ZFP36L1, CDC37, OLFML2B,
CA2, MX1, SERPINA1, TYMP, STX4, CD14, ABHD4, ACTB, F3, COL15A1, MGAT4B, RAB40B, IRS2, PLBD1, ABCC3, FGF13, SLC6A8, PLPP2, P4HB, TMPRSS2, ATF3, CDKN1A, TFF1, SPOCK2, BCR,
SNAP25, SLC38A1, TENT4A, CHAC1, ATP1A2, EMP1, KCNJ2, CPA3, TNNC1, ID1, LYPD3, PPARG, STOM, NR4A3, CXCL2, WDR45, TLR7, CEMIP, SLC7A11, GRIA2, LTBP1, SEMA3B, PFKFB3, P2RX4, NR4A1,
PPP1R15A, PSAT1, MBOAT7, MYBPC2, TMBIM1, AUTS2, STC1, DYNC1H1, NAPA, INHBA, DST, PLCB4, ELF3, TPD52L1, WASF2, PF4, LEF1, BRD4, NFKB1, LRIG1, PEA15, RFNG, LSR, SLC7A5, SIK1,
SHTN1, THEMIS2, MYLK, MYL6B, SLC75A1, NSFL1C, DDAH2, KLF6, IFRD2, LITAF, EIF1AY, HEY1, TNFRSF12A, ULK1, RPS6KA1, SOD2, PSAP, PGGHG, RNF10, ZBED1, SMOX, SERPINB6, SPRR3, SH3GLB2, KLF7,
GATA2, MYL1, BAG1, COQ8A, CRK, ACO2, MSX1, NDRG1, QDPR, FIS1, CNPY3, TNFAIP6, TPM2, CHN1, TNNI2, DNAJB2, CLTB, TNNC2, S100A2, SERPINI1, FCGRT, PLEKHA1, VPS37B, HBP1, FOSL2,
CBS, F13A1, TNNT1, R3HDM4, NELL2, SLC12A2, NEBL, DKK3, PILRB, MGLL, PGD, IL17RA, PFKL, C5AR1, CAP2, P2RY13, ASNS, CKB, HERPUD1, GADD45B, RELB, RCAN1, GALNT7, MAN2A1, ACTA1,
CRISPLD2, POPDC3, FPR1, YBX3, BSG, PMEPA1, KDM3A, FOSB, FAM50A, MAP7, BTG2, PER1, THBS4, GAB2, GFPT2, ANKLE2, SNX13, IVNS1ABP, COLEC12, TGFBI, MYBPC1, MKNK2, CTSZ, DDIT3, GNB2,
HOMER2, PDE4DIP, SYBU, COL4A5, COL18A1, UNC13B, ENPP2, MAP7D1, CAMK2N1, CCL4, TRIB3, SIRT3, KDM5D, BMP2, TRIP6, COL6A2, RUBCNL, PRAME, EEF1A2, KLF5, KRT6B, OPHN1, DNAJC6, APOLD1, ACTN2,
SYNGR2, CLC, CDA, ETS2, TGFB1, PXN, MME, ID3, FKBP4, CST3, CD40, RCAN2, MYH9, CKM, ATF4, LAP3, JUNB, CEACAM6, ANXA11, HSPB8, SHC1, LDB3, HMOX1

Gene set: Niacin
